RIGI
Homo sapiens, Harmonizome dataset LINCS L1000 CMAP CRISPR Knockout Consensus Signatures

Link: https://ncbi.nlm.nih.gov/gene/23586
Set type: gene perturbation
Association: gene-gene associations by differential expression of gene A following perturbation of gene B
Measurement: gene expression by L1000 assay

Increased expression (249):
HOPX, METRN, CXCL13, CSRP3, FIS1, CP, FAM3C, GZMA, RAMP1, S100A8, BCHE, LTF, DNAJA3, CXCL10, TGM2, S100A9, RHOB, GSTA4, SLC1A3, CCL4, KRT17, CHI3L2, KRT7, CD69, CST6,
PFN2, CST7, SERPINB2, CALML5, UBL3, CITED2, PSMD10, NXT2, ID2, CDKN3, BMI1, IL2RB, CTSH, KMO, PCLAF, PMP22, CCL19, RNF167, BAG2, CCL8, KRT10, CNN3, CD14, DUSP2, RHOA,
CCL2, CYP1B1, GTF2A2, KLRK1, RASGRP1, GZMH, GALNT1, STK26, PLTP, MYBPC1, AADAC, TSPAN7, RRM2, NKG7, SCRG1, RAB13, MS4A6A, CAV1, PRPS1, CAV2, BEX1, ABHD17A, IRF8, NAA15, XCL1,
FCGR2B, NUSAP1, S100A14, RAB9A, PSMD3, SERPINF1, SSX1, NXN, SPON2, SEC24A, ADAMDEC1, AKAP9, GZMK, ARL5A, TPSAB1, TMEM267, TSPAN6, HPR, ADH1B, ELOVL5, TSPAN13, CTSK, RPL10, TGFBI, FAM30A,
GRIA2, ZNF518A, FKBP11, P2RY14, DBF4, APMAP, GPRC5B, FAM8A1, SAMD4A, CD99, POLR2J, CENPU, PDE4DIP, ATP5MF, SPARCL1, PRKCB, FCER2, KIF20A, CHI3L1, ORC5, SKP2, GNG10, MAD2L1, SNAP25, PDAP1,
TNC, CD8A, UGCG, COL6A2, RAB33A, ASF1A, DRC9, GTF2B, RUNX3, P4HTM, CCL18, SLC38A6, ITGAE, DNAJB9, KLRD1, LUM, ELP1, PDLIM3, HHEX, CYP1A1, OPN3, PSMC2, BOLA1, NCKAP1, TOP2A,
RACGAP1, BRIX1, CXCL11, VAMP7, CLDN4, TMEM106B, RNASE1, ZKSCAN1, SAP30, CLGN, TRAPPC8, MS4A4A, CCL13, SULT2A1, TNFAIP2, PIR, PLEK, PEA15, CXCL9, C1QA, SAR1B, MAGED1, VCAM1, IDI1, VPS45,
CKS2, NEK7, CEBPB, ISCA1, CRIP2, ABCB4, SOX4, SETMAR, NMD3, SDHAF3, G6PD, SLPI, VSIG4, CALD1, LDB2, CKS1B, SLC38A4, IGFBP1, GABBR1, NAMPT, WASL, PPIC, IL1RN, ITGAV, FBXO9,
ZNF226, SLCO2B1, TRAPPC3, TNS3, UNC50, HPGD, MMP9, CROCCP2, DCK, SIGLEC1, CYP26B1, TTN, EZH2, PEG10, PRC1, GSAP, PTGDS, MCM6, GJA1, SDF4, ARL8B, NMT2, S100A2, GBA1LP, DAAM2,
TMEM14B, ARG1, SLC27A5, CHRDL1, POLR2J2, PRUNE1, ME1, LAIR2, HMGCS1, CYP3A4, CD160, DPM3, NPY, VPS72, SLC2A2, TCEAL9, TDO2, MOB4, SNCAIP, MIS12, MAP4K5, TSC22D1, GZMB, PSTPIP2

Decreased expression (250):
SSBP2, NEBL, MGLL, CXCL14, LSM5, IFRD2, LGALS4, AQP3, AOC1, KCNJ15, PFKFB3, LEFTY1, MAP7, DPEP1, CTSZ, RRS1, ADD3, SORL1, OLFM4, STXBP2, LGALS3BP, PAK1, IFITM1, MMP3, GPX2,
FKBP5, RCAN1, DACH1, TFPI2, RUBCNL, MVP, MKNK2, GALNT6, HS2ST1, SCG5, SPINK1, PELI1, KRT20, AVEN, RASSF2, BHLHE41, CXCL12, ALDOA, IGFBP6, CEACAM5, ROBO1, PDZK1IP1, STC1, PLLP, CLTB,
ATP10B, SLC39A8, INSR, EEIG1, GPA33, GAB2, TFF1, EIF5A, PDCD4, FBP1, SLC67A1, PBX3, PCCA, HSD11B2, ALCAM, MYBL2, SPOCK1, DKK3, CEMIP, PTPRN2, TPBG, SPINT1, SPRR3, PNMA8A, AUTS2,
SPARC, SLC12A2, ERAP2, TP53, AREG, TGFA, F3, NDRG1, RAB15, RCBTB2, RPS4Y1, ILK, MUC2, PRKCA, SRPX2, CRYBG1, IRX5, CDH17, HERC6, CREB3L1, DHCR24, CACNA2D2, TSPAN8, WIPI1, EPCAM,
SEMA5A, ADGRL2, EPS8L3, FCGBP, STX3, MAL, KRT8, NKX2-1, DBN1, FOSB, ARG2, TRIM22, SRPX, MX1, PABPC4, CASP2, MX2, DUOX2, CPE, RGS5, SLCO3A1, ZHX2, IL6ST, BRD7, YWHAZ,
ISG20, SH3TC1, RPS6KA2, VIM, MME, FOLR1, GPC3, ASRGL1, JPT2, ERAP1, ST14, CDKN1A, BAX, BMP4, VIL1, CHD7, CSTPP1, CARMIL1, TADA2A, ACSM3, COL10A1, NAV2, EIF4EBP1, S100A11, TCEA1,
IL1R1, TUBB2B, PCSK1N, SPINT2, DOCK9, SMAGP, PGAP2, STT3A, CD74, ABLIM1, MUC13, BRCA1, FGFR1, XPNPEP1, ITGA5, THBS4, CYP4B1, CA12, GMDS, EPB41L1, PHLDA1, HIP1, PLPBP, CDV3, TGFBR2,
STS, VDAC2, INAVA, MCF2L, REPS2, GGT1, SYNJ2, CD36, ERBB4, NSG1, SLC3A1, WWC1, HEY1, AEBP1, SPINK4, PABPC3, SLC43A3, L1TD1, TOR1A, PTHLH, KLF3, F2RL1, KRT18, FLRT3, ATP2A3,
CRISPLD2, BGN, CRABP2, WDTC1, EPS8L2, KARS1, GATAD2A, PLAT, LARP1, FMO2, EIF2S3, LRP2, RNF43, POLR2I, PTPN1, RXYLT1, ERCC1, ZNF395, VNN1, NUDT21, TNIP1, STON1, BMP6, ETS1, GARS1,
WNK1, KCNQ1, PSMC3, MAP3K5, EPRS1, MGAM, SEL1L3, P3H2, TCIRG1, TFCP2L1, DPYSL3, PAIP2B, HNRNPD, AZGP1, DYRK3, LRP4, SOCS2, PCYOX1, SEC61A1, BRINP1, SP100, DDB2, ESRP1, PTPRE, ATIC
